Set: CRCGN017_MCF10A.WT.HP_24H:K02
Species: Homo sapiens
Database: Harmonizome dataset Carcinogenome Chemical Perturbation Carcinogenicity Signatures
Description: edaravone 33.43 um perturbation at 24 h in MCF10A.WT.HP (Carcinogenome)
Set type: small molecule perturbation
Association: gene-small molecule perturbation associations by differential expression of gene following small molecule perturbation
Measurement: gene expression by L1000 assay

Increased expression (12):
- CDCA4 (cell division cycle associated 4)
- DYRK3 (dual specificity tyrosine phosphorylation regulated kinase 3)
- CASP2 (caspase 2)
- SRC (SRC proto-oncogene, non-receptor tyrosine kinase)
- C2CD2 (C2 calcium dependent domain containing 2)
- HSD17B11 (hydroxysteroid 17-beta dehydrogenase 11)
- GRB10 (growth factor receptor bound protein 10)
- METRN (meteorin, glial cell differentiation regulator)
- SOCS2 (suppressor of cytokine signaling 2)
- CHMP6 (charged multivesicular body protein 6)
- CCL2 (C-C motif chemokine ligand 2)
- PTPN9 (protein tyrosine phosphatase non-receptor type 9)

Decreased expression (23):
- PCNA (proliferating cell nuclear antigen)
- MRPS16 (mitochondrial ribosomal protein S16)
- SLC35A1 (solute carrier family 35 member A1)
- POLR2I (RNA polymerase II subunit I)
- UQCR10 (ubiquinol-cytochrome c reductase, complex III subunit X)
- NPDC1 (neural proliferation, differentiation and control 1)
- CIAPIN1 (cytokine induced apoptosis inhibitor 1)
- LIN37 (lin-37 DREAM MuvB core complex component)
- AKTIP (AKT interacting protein)
- FAU (FAU ubiquitin like and ribosomal protein S30 fusion)
- BASP1 (brain abundant membrane attached signal protein 1)
- SEC24C (SEC24 homolog C, COPII component)
- MICU1 (mitochondrial calcium uptake 1)
- TBCB (tubulin folding cofactor B)
- RPS5 (ribosomal protein S5)
- NDUFA9 (NADH:ubiquinone oxidoreductase subunit A9)
- ATP5MC1 (ATP synthase membrane subunit c locus 1)
- CDH15 (cadherin 15)
- SETD6 (SET domain containing 6, protein lysine methyltransferase)
- RUNDC3B (RUN domain containing 3B)
- CSF3R (colony stimulating factor 3 receptor)
- RPL18 (ribosomal protein L18)
- GHITM (growth hormone inducible transmembrane protein)
